Set: BB-52-LF37_0.01uM
Species: Homo sapiens
Database: Harmonizome dataset NIBR DRUG-seq U2OS MoA Box Gene Expression Profiles
Description: Dose=0.01uM, Saxagliptin, DP-IV) Inhibitors;DPP-IV;Dipeptidyl Peptidase IV (CD26 targeting DPP4 (Novartis, 11243969)
Link: https://pubchem.ncbi.nlm.nih.gov/compound/11243969
Set type: drug perturbation
Association: gene-drug perturbation associations by differential expression of gene following drug perturbation
Measurement: gene expression by RNA-seq

Increased expression (3):
ENAM, VIM, SF3B6
